Tgfβ-Induced Requires Persistent Hdac-Mediated GSE136534 1
Homo sapiens, Enrichr library RNAseq Automatic GEO Signatures Human

Study: GSE136534
Set type: genes differentially expressed between conditions of a GEO RNA-seq study

Up-regulated or higher (250):
ABAT, ABCA7, ABCD3, ABCG4, ABHD10, ABLIM1, ADGRB2, ADGRL1, ADRB2, AF186192.5, AFDN, AFG2A, AGTPBP1, AIF1L, ALDH4A1, APLP1, ARG2, ARHGAP26, ARL13B, ARL4A, ASMTL, ASPNAT, ATP1A3, ATP1B1, ATP2A3,
B4GALNT4, BCL2L11, BMP2K, BRI3BP, BRSK2, BZW2, CA4, CACNG7, CAMK2N2, CASZ1, CBR4, CCDC184, CCNYL1, CD1D, CDK5R2, CDO1, CDON, CDS1, CELSR2, CELSR3, CGNL1, CHCHD7, CHMP2B, CHRM4, CHST1,
CHST11, CILP2, CKB, CLCN4, CRACR2B, CXADR, CYB5R1, CYFIP2, DAGLB, DIRAS1, DNAJC6, DNER, DNM3, DOCK9, DOK5, DYNLL2, EDA, EEF1A2, EFNA3, ENO2, ENPP5, EPB41L4B, EPHA3, EPOP, ERBB3,
FAM234B, FARP2, FBXL16, FBXO2, FGFR3, FHIP1A, FKBP5, FNBP1L, FRAS1, FREM2, FUCA1, FZD5, GALNT12, GFRA2, GJB2, GLRX5, GMCL1, GMPR, GNAT1, GNG4, GOLGA2P7, GPC4, GPR137C, GPR4, GPRIN1,
GSKIP, GUCY1A1, GUCY1B1, H1-0, HDAC3, HES7, HEY1, HLA-DMB, HOXA13, HOXC13, HTR7P1, IRF6, JARID2, KCNA2, KDM1B, KHK, KIF1A, KIF3A, KIF5C, KIRREL2, KLHL7, LGR5, LMTK2, LMTK3, LRFN1,
LRRC20, MAFA, MAPK15, MAPK8IP1, MAPK8IP2, MAPRE2, MAPRE3, MARCHF3, MAST1, MAST3, MATCAP2, MERTK, MGAT3, MKNK1, MLF1, MMP15, MPP7, MT1X, MYCL, MYEF2, NANOS1, NDNF, NDRG2, NECTIN1, NFE2L3,
NHSL3, NKD1, NOTUM, NOVA2, NPC1, NR4A1, NRGN, NRIP3, NRXN3, NXPH4, OTUD7A, P3H2, PAIP2B, PAQR3, PARM1, PCBP3, PCYOX1L, PDE6D, PDLIM3, PDZD4, PDZD7, PEG10, PHOSPHO1, PLA2G12A, PLCXD2,
PLEKHB2, PLS1, POU4F1, PPARGC1A, PPIP5K1, PPM1E, PPM1J, PPM1L, PPP2R2C, PPP4R4, PPTC7, PREX1, RAB11FIP1, RAB37, RAB3IP, RALGAPA2, RAP1A, RELL2, RERG, RHBDL3, RIMS4, RND2, RNF157, RP11-465B22.3, RTN4RL2,
SCAMP5, SCD5, SEC11C, SEPTIN3, SERPINB9, SERPINI1, SETD3, SGTB, SH3BGRL2, SHISA7, SLAIN1, SLC18A3, SLC25A4, SLC29A1, SLC2A3, SLC2A4, SLC35D4, SLC45A1, SLC48A1, SMIM10L2A, SMIM10L2B, SNAP91, SNAPC1, SNCA, SORBS1,
SORT1, STK38L, STK4, SYNM, TDRKH, TIPARP, TM2D2, TMEFF2, TMEM106C, TMEM108, TMEM170B, TMEM178B, TMEM86A, TPMT, TPPP, TTYH2, TXNDC16, UNC13A, WDR17, WSCD1, WWC1, ZCCHC12, ZCCHC14, ZDHHC11B, ZSWIM6

Down-regulated or lower (250):
PRMT2, TP53, VDR, FOSL1, ATN1, HNRNPAB, PPP1R12B, NFKB1, GPX8, CHST14, ZC3H7B, TEAD2, ADAM33, USP18, PAQR7, HOMER3, PIK3IP1, CARINH, SETD1B, GASK1B, RBPMS, PDGFRB, IFI16, TRIP6, UBQLN2,
C1QTNF5, RCC1L, IRAK1, JADE2, ZNF469, CMKLR2, ZCCHC3, ZNF33B, IFIT3, TRIM8, CASS4, PBDC1, IL16, XAF1, PTPN9, CENPO, HNMT, RBMX, PARP10, SHISA5, NRP1, ARL2BP, TMEM87A, ZBTB1, TMEM80,
FKRP, TICAM2, IKZF4, SPAG7, BTBD6, VPS35L, NFATC4, TMED1, EPC2, CCDC9B, ACOT2, IER5L, KMT5B, WDR6, S100A16, GTPBP6, NRBP1, CCDC102A, RARG, CMTM3, NMI, OGT, SNAPC5, FHIP2A, ABRACL,
ZNF362, VPS52, EPC1, GNB3, CFLAR, SOCS5, STAT2, CDC42EP1, AP5S1, TIA1, HNRNPL, FAS, OBSL1, ZMYM3, KEAP1, CCN4, XIAP, UBTF, MRGPRF, EPS8L2, S1PR2, HSD3B7, ELF4, NIPSNAP3A, CREBBP,
VSIG10, MOV10, ADAMTS10, CARD8, MED12, PDE1C, PIF1, MAP3K6, SRSF4, RDH10, HCFC1, DDX17, FBLIM1, GTF2IRD2, SMYD5, CUL7, EMP3, GTF3C6, PPRC1, CHN1, NEXN, EFS, SLC39A13, RBMS3, MICALL1,
SENP6, PBX2, MAGED4B, F2RL2, B3GNT9, RBM39, RAB11B, U2AF2, TNFRSF12A, RIN3, ADH1B, ZNF618, SYDE1, PHLDA3, NUPR1, SLC15A3, MPDU1, BRPF3, RABEP2, VPS36, KAT5, PHETA2, TCF25, SRSF6, ADNP,
PRRX1, PPCS, AEN, MSANTD3, APOL6, AIFM2, WNT5A, PIGB, MTA3, CHD2, RCBTB2, NRSN2, AK5, STAG1, NR1H2, MSL1, UBA7, DTX3, RNH1, MED16, TNS2, SMAD1, RPRD2, ZBED5, CALHM2,
NDST1, ARHGEF5, MVB12B, SIX5, LRRC41, ARMCX1, WEE1, APOL2, AKT1S1, FBXW4, APOBEC3G, ZNF33A, RBM4B, LOXL4, TUBA1A, ALDH3B1, ZBTB2, SRSF8, ARHGAP31, BNC2, FAIM, SERPINB8, TLCD3A, DHRS4, DRAM1,
TRIM22, CHRAC1, LZTS2, ERMAP, DHRSX, ARHGEF2, MINDY1, PSMB10, LRFN4, KIAA1614, DTX3L, POFUT4, PLEKHG2, DNAJB12, CLN3, XBP1, ACOX2, TXNRD2, ZNF668, UNK, LRRC17, AP5B1, DPP3, AGPAT2, FSTL3,
PTPN23, PKD1P6, GTF2IRD2B, FGF10, MECOM, ZNF785, MACROH2A2, HDGF, TCF12, DENND2B, BRD9, SRC, SMARCB1, PSMB8, IL4R, TRIM65, FES, DDX6, NFKBIA, MEPCE, TGFB1I1, ATL3, MTHFD2, HDAC7, WNT5B
